RSBN1
Homo sapiens, CM4AI KOLF21J CRISPRi Gene Perturbation Atlas, Harmonizome

Up-regulated genes (245):
BTBD16, TSHZ1, GFY, DOCK11, LPAR5, FGFBP3, OXT, LAMB3, IQCN, CSF2, TGM1, ANO10, TMEM213, XCL1, NAF1, SERTM2, LMAN1L, TM4SF1, AGR2, USO1, DEFB131B, CALHM5, CHAT, GFI1, APOBEC3A,
ADAMTSL5, NEB, DUOXA1, OPRL1, SPACDR, TYW5, C5orf46, CDHR5, AGBL4, NBPF26, NANOS3, PTP4A1, OLIG3, CDHR4, BTNL3, GSC, C11orf87, ATXN7L3, ERVW-1, PCDHGA2, KCNN4, CD8A, AMBP, CHIT1, ISLR2,
TMA7, CCN1, SNRPG, RAET1E, HPS3, HORMAD1, FGF21, CIMIP2B, SLC22A10, TMEM70, POU4F1, ERMN, MSANTD1, NDUFA10, PARP3, LRRC55, EPX, PRKDC, SIX6, LAMP3, RPLP2, SLC6A7, CIMIP3, FSHR, S1PR1,
PPP1R14D, TMEM156, FAM90A26, OR2A2, MSL3, MOBP, SLC22A1, RAMACL, KL, PCDHB8, MIPOL1, ADAM20, TMEM89, AQP2, GRIN3B, RAG2, NEUROD2, LGI1, ITGB3, CIMAP1D, DDX3X, PRSS51, RBM3, GCNA, DISP1,
FNDC8, LY6K, DUSP13B, MYADML2, MAG, TYR, FOXE3, MAGED4, CA5A, AWAT1, NAT16, CLDN9, ISM2, SMN1, LTB4R2, RBM43, UNC93A, JARID2, C11orf86, RHAG, RAB9A, TIMM17B, CATSPER4, TREM1, PRDM1,
SLC61A1, CHAD, ALPK2, SIRPB2, TRDMT1, SLC22A24, EMC1, SERPIND1, SLC4A9, CLEC4E, PNMA5, MRPL37, NALF1, GAD1, GPR75, GRIFIN, TMPRSS11A, WWTR1, PGC, SCEL, MLLT6, SLC25A1, ATP4B, KLK15, GDF11,
DSPP, WDR64, TEX48, GRIN2C, WFDC13, IFIT1B, MTF2, FAM246C, ALG14, OR4F17, MORC1, HGD, GNAT3, P2RY12, ITGA8, P2RY6, IQCE, MMRN1, GNA15, MAMDC4, CRACDL, UBFD1, RHOXF2, CST1, TLX2,
SH2D6, MAB21L1, CELA3B, MZB1, TCN1, SIGLEC15, AQP7, TBCA, SPMIP10, HMCN2, NOTUM, C1orf94, C4orf17, PADI1, CCDC83, GDF9, HS3ST6, UBE2W, KCNU1, GPR61, TMOD4, IL17B, SLC34A3, BBS9, TDRD15,
GPR37L1, GPR22, MAP1LC3C, USP33, TLE4, ALLC, TBC1D28, RSPH6A, PLA1A, MGAM, MAGEA2, C2CD2L, SPATA31G1, H3C14, TMEM171, NMBR, NPIPA8, CSF1R, GPR62, ITGAL, VSIR, ZNF589, TDRD10, ALK, SLC15A2,
LRRC46, SPACA1, ADAM2, CXCR5, NACA2, VBP1, CYP8B1, ST18, C7, IZUMO3, TBC1D21, TRIM73, CHADL, PTH1R, PDCD11, BMP3, FBXO39, ZDHHC18, ASB4, CTBS
